Organism: Homo sapiens
Source: PTMsigDB
Category: sites that change under a drug in P100 assays

Proteins with sites that go up (77):
- ACIN1 (apoptotic chromatin condensation inducer 1): S561 up
- AJUBA (ajuba LIM protein): S263 up
- ALS2 (alsin Rho guanine nucleotide exchange factor ALS2): S1335 up
- ARHGAP35 (Rho GTPase activating protein 35): S1179 up
- ARHGEF16 (Rho guanine nucleotide exchange factor 16): S174 up; S191 up
- BAG3 (BAG cochaperone 3): S173 up; S279 up
- BCAS3 (BCAS3 microtubule associated cell migration factor): S480 up
- BCLAF3 (BCLAF1 and THRAP3 family member 3): S15 up
- C9orf78 (chromosome 9 open reading frame 78): T253 up
- CAP1 (cyclase associated actin cytoskeleton regulatory protein 1): S308 up
- CCS (copper chaperone for superoxide dismutase): S267 up
- CDK11B (cyclin dependent kinase 11B): S713 up
- CFL2 (cofilin 2): S3 up
- CPD (carboxypeptidase D): T1370 up
- CRACDL (CRACD like): T837 up
- CSNK2B (casein kinase 2 beta): S209 up
- CTNNB1 (catenin beta 1): S552 up
- DPYSL2 (dihydropyrimidinase like 2): T509 up
- DSN1 (DSN1 component of MIS12 kinetochore complex): S81 up
- DST (dystonin): S1382 up
- EEF2 (eukaryotic translation elongation factor 2): T57 up
- EIF4ENIF1 (eukaryotic translation initiation factor 4E nuclear import factor 1): S587 up
- EIF4G1 (eukaryotic translation initiation factor 4 gamma 1): S1187 up; S1185 up
- GEMIN7 (gem nuclear organelle associated protein 7): T3 up
- HOMEZ (homeobox and leucine zipper encoding): T451 up
- IBTK (inhibitor of Bruton tyrosine kinase): S1045 up
- KHDRBS1 (KH RNA binding domain containing, signal transduction associated 1): S20 up
- KIAA0232 (KIAA0232): S1103 up
- KIAA1217 (KIAA1217): S357 up
- KLC4 (kinesin light chain 4): S554 up
- KLF13 (KLF transcription factor 13): S162 up
- LIN54 (lin-54 DREAM MuvB core complex component): S310 up
- LMNA (lamin A/C): S392 up
- MAP2K3 (mitogen-activated protein kinase kinase 3): S218 up
- MAP2K6 (mitogen-activated protein kinase kinase 6): S207 up
- MAP3K11 (mitogen-activated protein kinase kinase kinase 11): S524 up
- MATR3 (matrin 3): S188 up
- MISP (mitotic spindle positioning): S394 up
- MPRIP (myosin phosphatase Rho interacting protein): T542 up
- NCBP1 (nuclear cap binding protein subunit 1): S22 up
- NUMA1 (nuclear mitotic apparatus protein 1): S1225 up
- NUP107 (nucleoporin 107): S86 up
- NUP93 (nucleoporin 93): T766 up
- PHLDB1 (pleckstrin homology like domain family B member 1): S461 up
- PLEKHO2 (pleckstrin homology domain containing O2): S390 up
- PPIG (peptidylprolyl isomerase G): S356 up
- PPP1R14A (protein phosphatase 1 regulatory inhibitor subunit 14A): S128 up
- PRKCA (protein kinase C alpha): S226 up
- PRP4K (pre-mRNA processing factor kinase PRP4K): Y849 up
- PTGES3 (prostaglandin E synthase 3): S113 up
- PTPN1 (protein tyrosine phosphatase non-receptor type 1): S118 up
- RBM12 (RNA binding motif protein 12): S424 up
- RPL23A (ribosomal protein L23a): T42 up
- RPLP1 (ribosomal protein lateral stalk subunit P1): S101 up
- RPLP2 (ribosomal protein lateral stalk subunit P2): S102 up
- RSL1D1 (ribosomal L1 domain containing 1): S361 up
- SAMD4B (sterile alpha motif domain containing 4B): S592 up
- SLBP (stem-loop histone mRNA binding protein): T171 up
- SLC4A1AP (solute carrier family 4 member 1 adaptor protein): S466 up
- SLTM (SAFB like transcription modulator): S1002 up
- SMARCA5 (SNF2 related chromatin remodeling ATPase 5): S116 up
- SPHK2 (sphingosine kinase 2): S387 up
- SRGAP2 (SLIT-ROBO Rho GTPase activating protein 2): S916 up
- SUGP1 (SURP and G-patch domain containing 1): S485 up
- TASOR (transcription activation suppressor): T921 up
- TFPT (TCF3 fusion partner): S249 up
- THRAP3 (thyroid hormone receptor associated protein 3): S248 up
- TK1 (thymidine kinase 1): S13 up
- TLE1 (TLE family member 1, transcriptional corepressor): S286 up
- TNIP1 (TNFAIP3 interacting protein 1): S266 up
- TOP2B (DNA topoisomerase II beta): S1581 up; S1552 up
- TP53BP1 (tumor protein p53 binding protein 1): S525 up
- TPD52L2 (TPD52 like 2): S166 up
- TRIM28 (tripartite motif containing 28): S473 up
- YWHAE (tyrosine 3-monooxygenase/tryptophan 5-monooxygenase activation protein epsilon): S210 up
- ZFC3H1 (zinc finger C3H1-type containing): S949 up
- ZNF740 (zinc finger protein 740): S44 up

Proteins with sites that go down (100):
- FLNC (filamin C): S2233 down
- AKT1S1 (AKT1 substrate 1): T246 down
- N4BP2 (NEDD4 binding protein 2): T1210 down
- SRSF11 (serine and arginine rich splicing factor 11): S449 down
- UNG (uracil DNA glycosylase): S14 down
- SLC4A7 (solute carrier family 4 member 7): S242 down
- RRM2 (ribonucleotide reductase regulatory subunit M2): S20 down
- CEP170 (centrosomal protein 170): S359 down
- NHSL3 (NHS like 3): S862 down
- VIRMA (vir like m6A methyltransferase associated): S138 down
- CNOT12 (CCR4-NOT transcription complex subunit 12): S672 down
- NELFB (negative elongation factor complex member B): S557 down
- EPB41L2 (erythrocyte membrane protein band 4.1 like 2): S598 down
- MACC1 (MET transcriptional regulator MACC1): S74 down; S515 down
- DNTTIP1 (deoxynucleotidyltransferase terminal interacting protein 1): S161 down
- CLASP2 (cytoplasmic linker associated protein 2): S596 down
- FOXK1 (forkhead box K1): S445 down
- TPM2 (tropomyosin 2): S283 down
- LMO7 (LIM domain 7): S1026 down
- CTTN (cortactin): T401 down
- AKIRIN2 (akirin 2): S21 down
- AKAP12 (A-kinase anchoring protein 12): S514 down
- LARP1 (La ribonucleoprotein 1, translational regulator): S521 down
- CDK2 (cyclin dependent kinase 2): Y15 down
- RTKN (rhotekin): S448 down
- RAB8A (RAB8A, member RAS oncogene family): S185 down
- IGF2R (insulin like growth factor 2 receptor): S2409 down
- PAK2 (p21 (RAC1) activated kinase 2): S141 down
- PRKAR2A (protein kinase cAMP-dependent type II regulatory subunit alpha): S78 down; S80 down
- DSTN (destrin, actin depolymerizing factor): S3 down
- OBI1 (ORC ubiquitin ligase 1): S210 down
- CDK3 (cyclin dependent kinase 3): Y15 down
- ABCF1 (ATP binding cassette subfamily F member 1): S166 down
- NOLC1 (nucleolar and coiled-body phosphoprotein 1): S508 down
- PRMT2IP (PRMT2 interacting protein): S586 down
- PRRC2A (proline rich coiled-coil 2A): S1147 down; S1219 down
- GPS1 (G protein pathway suppressor 1): S474 down
- CLN3 (CLN3 lysosomal/endosomal transmembrane protein, battenin): S12 down
- MTDH (metadherin): S568 down
- KIF20A (kinesin family member 20A): S878 down
- AFF4 (ALF transcription elongation factor 4): S814 down
- BCL2L12 (BCL2 like 12): S273 down
- YIF1B (Yip1 interacting factor homolog B, membrane trafficking protein): T13 down
- ZRSR2 (zinc finger CCCH-type, RNA binding motif and serine/arginine rich 2): S384 down
- HDGFL2 (HDGF like 2): S652 down
- PFKFB2 (6-phosphofructo-2-kinase/fructose-2,6-biphosphatase 2): S483 down
- ERBIN (erbb2 interacting protein): S1286 down
- ARAF (A-Raf proto-oncogene, serine/threonine kinase): S269 down
- MAST2 (microtubule associated serine/threonine kinase 2): S1407 down; S92 down
- RGPD3 (RANBP2 like and GRIP domain containing 3): T800 down
- SRRM1 (serine and arginine repetitive matrix 1): S874 down; S450 down
- ZC3H12C (zinc finger CCCH-type containing 12C): S123 down
- NUP160 (nucleoporin 160): S1157 down
- SIN3A (SIN3 transcription regulator family member A): S860 down
- SRRM2 (serine/arginine repetitive matrix 2): S1188 down
- LDB1 (LIM domain binding 1): S302 down
- EDC3 (enhancer of mRNA decapping 3): S131 down
- TERF2 (telomeric repeat binding factor 2): S365 down
- PUM1 (pumilio RNA binding family member 1): S209 down
- SIPA1L1 (signal induced proliferation associated 1 like 1): S1255 down
- EDC4 (enhancer of mRNA decapping 4): S729 down
- MLPH (melanophilin): S337 down
- SMARCAL1 (SNF2 related chromatin remodeling annealing helicase 1): S112 down
- RSF1 (remodeling and spacing factor 1): S570 down
- NUP153 (nucleoporin 153): S320 down
- PKM (pyruvate kinase M1/2): S37 down
- GPRIN1 (G protein regulated inducer of neurite outgrowth 1): T877 down
- FLNA (filamin A): S1084 down
- BAD (BCL2 associated agonist of cell death): S99 down
- RIPK3 (receptor interacting serine/threonine kinase 3): S410 down
- AHNAK2 (AHNAK nucleoprotein 2): S1997 down
- MKI67 (marker of proliferation Ki-67): S357 down
- MTCL1 (microtubule crosslinking factor 1): S263 down
- SH3BP1 (SH3 domain binding protein 1): S262 down
- CEP131 (centrosomal protein 131): S78 down
- DES (desmin): S28 down
- STIM1 (stromal interaction molecule 1): S618 down
- RPRD1B (regulation of nuclear pre-mRNA domain containing 1B): S134 down
- PLEKHA1 (pleckstrin homology domain containing A1): S308 down
- SPRED1 (sprouty related EVH1 domain containing 1): S238 down
- AKAP10 (A-kinase anchoring protein 10): S96 down
- GRB10 (growth factor receptor bound protein 10): S476 down
- HNRNPM (heterogeneous nuclear ribonucleoprotein M): S575 down
- PA2G4 (proliferation-associated 2G4): S2 down
- HNRNPA2B1 (heterogeneous nuclear ribonucleoprotein A2/B1): S259 down
- MCM6 (minichromosome maintenance complex component 6): S13 down
- RERE (arginine-glutamic acid dipeptide repeats): S1266 down
- PRICKLE2 (prickle planar cell polarity protein 2): S695 down
- MACF1 (microtubule actin crosslinking factor 1): S1367 down
- SH3GL1 (SH3 domain containing GRB2 like 1, endophilin A2): S288 down
- ARHGEF12 (Rho guanine nucleotide exchange factor 12): S41 down
- GLYR1 (glyoxylate reductase 1 homolog): S130 down
- RBM23 (RNA binding motif protein 23): S142 down
- REXO4 (RNA exonuclease 4): S15 down
- CFL1 (cofilin 1): S3 down
- MAP4 (microtubule associated protein 4): S1010 down
- RRP15 (ribosomal RNA processing 15 homolog): T19 down
- AFDN (afadin, adherens junction formation factor): S1799 down
- NOL7 (nucleolar protein 7): S133 down
- PARVA (parvin alpha): S8 down

Proteins with sites that go both ways (4):
- IRS1 (insulin receptor substrate 1): S1101 up; S3 down
- LMNB1 (lamin B1): S393 down; S391 up; S23 down
- MAP1B (microtubule associated protein 1B): T1949 down; T2034 up
- PLEC (plectin): S4382 up; S21 down

Signature: VERTEPORFIN
